Organism: Homo sapiens
Source: Enrichr library Drug Perturbations from GEO 2014
Set type: genes differentially expressed after treatment with a drug or compound
Resource: http://www.ncbi.nlm.nih.gov/geo/

Up-regulated or higher (937):
GLRX2 UBE2A PKMYT1 ACP1 MORF4 ACIN1 HMGCR DPYSL2 ARHGDIA XRCC6 HSPB1 YWHAH MAPK6 CDK2AP1 NMRK1 CD44 SNRPF ANXA2 ANXA1 PSMC2 GREB1 LSM4 PSMB1 BIRC5 DHX9
HNRNPL RPS3A PTP4A1 NRIP1 HMGA1 STIP1 NHP2 PRPF19 CSTB MBD4 HSPA9 CARHSP1 IDI1 NDUFS3 PEA15 SNRPB RAD23B XRCC5 TP63 PSMA7 VRK1 HSPA8 TCP1 CDC45 PKM
PRKDC PSMA4 PPIH RHOD SLC7A1 EIF4G2 ENAH HMGB2 ATP6V0C TAF6 ELOVL5 EIF4A1 ASS1 SIN3B AP2B1 PHLDA2 RFC4 DDX21 AHSA1 RPLP0P6 LMNB2 SEC23IP NUP153 KRT8 RANBP1
S100A10 UBE2D3 CDV3 RAB31 CDCA4 SUMO2 RAD51C CD81 MRPL9 HSPH1 CD99 TUBB6 PARP1 NEK2 TUBB4B AP2M1 PDIA6 PFDN2 HYOU1 CEP55 RPLP0 UQCRC1 CENPU MSMO1 NHERF1
SLC26A2 TARDBP CCT3 LRRC59 SCD CBX5 HLA-A NDUFB4 JUND DBF4 ABCE1 CTNNAL1 S100A11 EIF2B2 EIF5A WBP11 FKBP11 GNG5 RNPS1 SF3B3 KRT17 SRRM1 RAP1B UQCRQ SRSF9
CFAP20 SF3B4 MRPL11 PPIB TAF9 CSNK1A1 STOML2 ARF6 TUBA1C SEC11A CENPN RPN1 IQGAP1 HNRNPU PTTG1 EIF4H PCMT1 NAB2 SUB1 UBAP2L OLFM1 DNMT1 PRIM1 H4C3 PPP1R14B
ACOT9 ZWINT IGSF1 FANCA RAE1 ARL6IP1 GCLM PSMG1 NOP16 PCLAF COPS3 EIF3J RPL27 TYMS NCBP1 MAT2A PCBP1 NEMP1 RAB5IF SLIRP NET1 PDLIM7 BRD2 CYC1 UBE2NL
GPX4 GLO1 ARPC1A CTNNB1 SMC2 RALA DTYMK HDHD5 SET RPS21 PBK PPIA NDUFB2 SRSF7 TOP2A TPI1 NUTF2 AP2S1 DKC1 CAV1 EIF4E CDC42 TUBB2A SERBP1 EIF1
ACTG1 MBNL1 CBX3 C1QBP HPRT1 KLF10 LDLR CS HMGB3 RBBP7 TPD52L2 PSMB3 CAPZB TACC3 LDHA RFC2 SETP4 R3HDM1 NSD2 PPIE ZWILCH PEDS1-UBE2V1 FOXM1 FANCG POLR2G
UGDH EWSR1 SLC25A24 TIMM23 PLS3 AP1S1 PSMD10 NUP85 TXN DUT MELK EEF2 TUBA1A CCND1 IGF1R IPO9 RANGAP1 MRPS28 JARID2 IFRD2 SLBP ACTN1 PSMB5 ATP1B3 PFKP
UBE2K MYBL2 HACD1 TUBG1 LMNA FKBP4 LY6E APP ETS2 TGIF2 NUP210 MRPL24 PFKL SORD TNFRSF12A ELOC SPAG5 LRP8 ANP32A SIVA1 MRPS12 SH3BP5 BCAP31 SEPHS1 COX17
EIF1AX PGR DYNLT3 UBC PEBP1 POLE3 RSL1D1 KIF20A FTL CDC6 FBL TUBA3D PDSS1 RPL9 MCM5 KPNA2 ILF2 KDELR2 SMC1A YBX3 RPS7 DNAJC9 CPSF4 YWHAE JUN
HMGN3 PSMD11 CPSF6 RPL3 DDX18 SNRPD3 HINT1 HNRNPF TNFRSF21 PAPOLA LSS GLA NOP56 ARPC1B SEM1 RHOBTB3 POLD2 HNRNPR NDUFB6 POLR3K TFAP2C EIF2S2 NUDC RPA3 PLK1
AIDA FLNA ID3 GABPB1 ANXA5 SMARCA4 WDR77 IDH3A TFG CTBP2 THBS1 EZH2 RDH11 BRD4 MAGED1 RPL7 MCM7 RBM38 KCTD5 IGFBP4 TST NFIL3 HNRNPM HNRNPA2B1 NBPF10
PRSS23 MTA1 MYL6 NUP107 PSMD2 DNAJA1 CCT7 UCK2 CDC37 SRM KARS1 FABP5 GPSM2 DIAPH1 CDCA8 MRPL3 AURKA CDK2 ITGB1 SHMT1 ILF3 MARS1 ITPK1 GAPDH ASF1B
MEA1 NAA50 PADI3 SEC13 HIF1A PA2G4 PAICS OAZ1 RIOX1 SFXN3 MTHFD1 IRF3 KRT10 RAD23A REXO2 SUPT16H LOC100507328 CALM3 RAD21 APH1A TFDP1 PDIA4 SPTBN1 SNRPC TIMELESS
HMGB1 YY1 RTN4 DHFR NPY1R SF3B2 KIF2C NRAS IMPA2 EBP TAGLN2 ARF4 BUB3 CYP1B1 H2AZ1 GGH COA1 NUP205 MRPL18 MYL12B RPS14 GATAD2A PTGES3 UBE2S TECR
VDAC3 DERL1 ESPL1 NCAPG2 GNAS MCM10 NUP88 SLC7A5 HTATIP2 NDUFC2 SIAH2 MAPKAPK2 PSIP1 PCNA BASP1 CYRIB HDDC2 TNPO3 POLR2E VAT1 NOMO3 NDUFAB1 CDCA3 HSP90AA1 PHB1
EMG1 AK4 VCL ACOT13 H1-10 B4GALT5 PPME1 TPBG CTSD ME1 HMMR GCSHP5 USP7 RPS8 NME1-NME2 MCAM CCN5 ARL3 FADS1 TIMM17A ALDOC AK2 MLH1 HNRNPAB UNG
MGST3 DEK TNPO1 PPP1CA UBE2C HNRNPA0 FTH1P5 DDX5 H2AX SPDL1 IRAK1 EIF2S1 PRKAR1A PNO1 CENPA DAZAP1 SFN BRMS1 UQCRFS1 HNRNPUL1 AP3S1 CSDE1 NUDT21 CSE1L MTHFD2
GLRX3 PSMB2 FDPS RPL30 UBA2 AMZ2 TMED3 PTPN11 CA12 RAB1A USP10 PRR11 PSMA2 VDAC1 ECT2 BMP7 HAT1 MEPCE GTF3A CFL1 EEF1G MRPL49 KDM1A PMAIP1 FDFT1
SYNCRIP PSMD12 SLC25A15 BCS1L TPD52L1 CCZ1B GINS1 RNASEH2A FTH1 STRAP PRDX6 SLC35B1 DHCR7 SSB BUD23 EIF2AK2 ARPC5L SF1 ATP1A1 BUB1 TARS1 EIF6 B2M ALDOA SOX4
LOC595101 PFN2 UTP18 RRM1 SSRP1 DHTKD1 STUB1 POLR2C MACROH2A1 PSMC3 DAD1 NXT1 RUVBL1 SPTSSA TMEM147 KIFC1 RUVBL2 DLST FANCI ATAD2 LSM5 WDR1 TPT1 CKS1B MTDH
PGD TRIB3 RPS2 DDOST SNF8 CCT2 PLP2 ACTB PIGT TMEM106C SLC19A2 CEBPB PTBP1 SLC52A2 AMD1 NME1 SNRNP25 HNRNPC EIF3B BMERB1 COX11 POP7 NCKAP1 COX8A MZT2A
SNX24 TFRC CHCHD2 BUD31 CCT8 RRP15 RPS9 RAP2B CENPF TMEM126B MIR1244-2 PSMB6 PRKCI ATP2A2 217379_AT CDK1 POLR2K DNAJC2 OPHN1 PIAS3 ARPC2 DHX15 TCEA1 CAPN2 SRRT
USP14 SRPK1 UBE2M TMPRSS3 MCM2 CCNA2 SUMO1 EMD MSH6 PGK1 CHEK1 SAE1 KIF23 NAP1L1 COPB2 ATP5F1B PDZK1 MDH1 ANXA6 ARF1 ECHS1 PHGDH TMBIM6 EIF4A3 ZYX
RBM12 PLOD3 NPM1 CDKN3 ISCU CMC2 HSP90B1 PUF60 EEF1E1 GGCT SRSF2 SNRPA1 ESYT1 LITAF RBBP8 TRIP13 SAP30 FASN F12 TPX2 CKS2 MAPRE1 NOLC1 MBOAT7 TOMM6
VBP1 CDK4 PSMA1 NASP FEN1 PRDX4 NAE1 CCNB1 PRPF4 TMED10 MAD2L1 CACYBP DYNLL1 CCT6A SEC61G XPO6 CYB561 TPM1 ELOVL6 RAP1A CLTB CAP2 INSIG1 ZFAND5 HNRNPA3
TMEM164 FADD CCT4 THAP12 SNRPG RPL18AP3 UCHL5 G6PD SNRNP70 ATP2B4 ACOT7 DRAP1 PFN1 PABPN1 HSPA5 PTPN1 NDC80 MYB YWHAZ TIPIN COMMD4 CTCFL PPIF RAN DEPTOR
NPC2 ARID1A TRA2B CANX SEPTIN9 UBA1 COX6A1 ASPM CALM1 SPG21 GARS1 REEP4 EDF1 GINS2 MGP UBE2D2 RAB5A RHOA PPP1R26 IER3 TRIM28 HNRNPK HDGF PSMD14 MED13L
PTMA MCM4 PRR13 LAPTM4B RFC5 CDC20 PIMREG MT1F TSR1 TUBB3 KIF18B MCM6 PNP ACLY FHL2 KIF14 MORF4L1 CELSR2 RNPEP SVIL TMPO TIPARP PGAM1 EEF1A1 GNAI3
JTB CCDC85B LSM3 TUBD1 RHEB RACGAP1 KIF22 BUB1B MEST TMEM248 RPP30 ATP5MG RPL13 CYCS DNAJB1 TXNDC5 CMTM6 MYBL1 DNASE2 MIF SRRM2 TACO1 DDX39B ERH NOP10
MRPL13 LMAN2 HSPE1 SRSF3 HLA-G JPT1 NDUFS8 MSX2 SUMO3 U2AF2 ELOVL2 RFC3 TMED9 LAMP2 ATP5F1A TRMT112 PRC1 XPOT SLC25A5 SOD1 PRPF8 SNRPA MORF4L2 NUSAP1 YME1L1
BLVRB AURKB TUBB2B NTAN1 CKAP2 ADRM1 RCC1 CYP51A1 YARS1 PEF1 USP1 HNRNPH3 UBE2I UFD1 ATP5MC3 EIF5 HSPD1 ELAVL1 CRABP1 HACD2 DLGAP5 GTPBP4 PRDX1 RPN2 PGRMC1
DDX39A SRSF1 YWHAQ PARP2 CNOT7 NUCKS1 COPE ANP32E GET1 LMNB1 ADISSP HOMER3 MAPK9 SMC4 DDX24 RAB5C CCNB2 DCLRE1B SSR1 AREG PSRC1 H3-3B CORO1C RNF10 YBX1
LGALS1 AIMP2 NOL11 JPT2 SNRPD1 SLC3A2 ATP5MF H2AZ2 TFF1 HJURP TCF3 VKORC1 CCT5 DBI DCTPP1 HMBS ANP32B RAB2A FARSA SQLE TRMT5 BANF1 C11orf58 UMPS IARS1
TIMP1 CALM2 GMNN HSPB8 MT2A SELENOT HMGN2 UBE2N MZT2B TMEM14B CHCHD3 RPS3 EMC8 ACAT2 GSPT1 MRPL16 RRM2 EIF4G1 MTX1 DSCC1 SLC2A4RG CSTF2 TMEM97 YWHAB BRIP1
HDLBP TTK HLA-F NOL7 RPS10 DENND5A EGR3 MCM3 MAPK1IP1L SFPQ NDUFS6 FKBP3

Gene list: estradiol homo sapiens gpl96 gds2324 chdir
Study: GDS2324
